carbarsone-4110
Homo sapiens, Harmonizome dataset CMAP Signatures of Differentially Expressed Genes for Small Molecules

Set type: small molecule perturbation
Association: gene-small molecule associations by differential expression of gene following small molecule perturbation
Measurement: gene expression by microarray

Increased expression (99):
A4GALT, ABCB4, AKT2, ANKRD7, AOX1, AP4E1, ARVCF, BANK1, BCAP29, BMP1, C8A, CACNB1, CAMK2B, CCDC198, CCDC57, CDO1, CIB2, CIITA, CLDN11, COL17A1, DCTN1, DRICH1, EFCAB11, ETV7, FABP7,
FASLG, GAB1, GABBR2, GABRB2, GGT1, GJA4, GJA8, GNAT2, GPATCH4, GPR137, GPR143, GREB1L, H6PD, HAB1, HPX, IFIT1, IL37, ITGA7, LAMB4, LIMCH1, LMO1, LOC157562, MAL, MBP, MMP17,
MTHFR, MYCN, NBL1, NPFF, NPRL2, NRXN1, NTRK3, PAX6, PCDHGA3, PGGHG, PKP2, PLAC4, PPP5C, PRKG2, PRPH2, RAB3B, RAB6A, RAD54L2, REPS1, RGS14, RPS4Y1, RUNX1, SAG, SERPINF1, SIT1,
SLC1A1, SLC35E2A, SLC8A1, SNHG14, SP100, SPAG8, SPRY1, SYNE1, TENM1, TEX13B, TFAP2B, THRB, TP63, TRIM15, TUBA3C, UBXN1, USP20, USP29, VPS53, VWA5A, WNT16, XIST, ZC3H7B, ZNF609

Decreased expression (98):
- ABHD17B (abhydrolase domain containing 17B, depalmitoylase)
- ADAT1 (adenosine deaminase tRNA specific 1)
- ALOX15 (arachidonate 15-lipoxygenase)
- C21orf91 (chromosome 21 open reading frame 91)
- CCDC85C (coiled-coil domain containing 85C)
- CCNL2 (cyclin L2)
- CD82 (CD82 molecule)
- CES3 (carboxylesterase 3)
- CHKB (choline kinase beta)
- CLCN5 (Cl-/H+ antiporter 5)
- CLSTN2 (calsyntenin 2)
- CLUHP3 (CLUH pseudogene 3)
- CYP20A1 (cytochrome P450 family 20 subfamily A member 1)
- DIXDC1 (DIX domain containing 1)
- DNAJA4 (DnaJ heat shock protein family (Hsp40) member A4)
- DNAJC17 (DnaJ heat shock protein family (Hsp40) member C17)
- DYNC2H1 (dynein cytoplasmic 2 heavy chain 1)
- EIF2S3 (eukaryotic translation initiation factor 2 subunit gamma)
- ERCC4 (ERCC excision repair 4, endonuclease catalytic subunit)
- ESRP2 (epithelial splicing regulatory protein 2)
- FKBP14 (FKBP prolyl isomerase 14)
- FRK (fyn related Src family tyrosine kinase)
- GATC (glutamyl-tRNA amidotransferase subunit C)
- GINS4 (GINS complex subunit 4)
- GLI3 (GLI family zinc finger 3)
- GMEB1 (glucocorticoid modulatory element binding protein 1)
- GUSBP3 (GUSB pseudogene 3)
- H1-4 (H1.4 linker histone, cluster member)
- HMOX1 (heme oxygenase 1)
- HOXC10 (homeobox C10)
- HOXC8 (homeobox C8)
- IFI6 (interferon alpha inducible protein 6)
- IPO8 (importin 8)
- KCNS1 (potassium voltage-gated channel modifier subfamily S member 1)
- KLF3 (KLF transcription factor 3)
- LINC00339 (long independently transcribed non-coding RNA 339)
- LSM14B (LSM family member 14B)
- MAP3K1 (mitogen-activated protein kinase kinase kinase 1)
- MAP3K6 (mitogen-activated protein kinase kinase kinase 6)
- MBTPS2 (membrane bound transcription factor peptidase, site 2)
- MFSD11 (major facilitator superfamily domain containing 11)
- MVP (major vault protein)
- NECAB3 (N-terminal EF-hand calcium binding protein 3)
- OSGIN1 (oxidative stress induced growth inhibitor 1)
- PAIP2B (poly(A) binding protein interacting protein 2B)
- PARP16 (poly(ADP-ribose) polymerase family member 16)
- PCDHGB5 (protocadherin gamma subfamily B, 5)
- PGPEP1 (pyroglutamyl-peptidase I)
- PIM2 (Pim-2 proto-oncogene, serine/threonine kinase)
- PLD2 (phospholipase D2)
- PLPPR1 (phospholipid phosphatase related 1)
- POLL (DNA polymerase lambda)
- PPP4R3B (protein phosphatase 4 regulatory subunit 3B)
- PRR14L (proline rich 14 like)
- PTPN14 (protein tyrosine phosphatase non-receptor type 14)
- RAB23 (RAB23, member RAS oncogene family)
- RBBP5 (RB binding protein 5, histone lysine methyltransferase complex subunit)
- RFWD3 (ring finger and WD repeat domain 3)
- RFX7 (regulatory factor X7)
- RNF122 (ring finger protein 122)
- RNF19A (ring finger protein 19A, RBR E3 ubiquitin protein ligase)
- S100A4 (S100 calcium binding protein A4)
- SLC25A23 (solute carrier family 25 member 23)
- SLC38A12 (solute carrier family 38 member 12)
- SLC39A14 (solute carrier family 39 member 14)
- SLC3A1 (solute carrier family 3 member 1)
- SLC67A1-AS (SLC67A1 antisense RNA)
- SNX16 (sorting nexin 16)
- SP1 (Sp1 transcription factor)
- SPRYD7 (SPRY domain containing 7)
- SPSB1 (splA/ryanodine receptor domain and SOCS box containing 1)
- SSR3 (signal sequence receptor subunit 3)
- STEAP1 (STEAP family member 1)
- STRN (striatin)
- SUZ12P1 (SUZ12 pseudogene 1)
- TANC2 (tetratricopeptide repeat, ankyrin repeat and coiled-coil containing 2)
- TAOK1 (TAO kinase 1)
- TENT5C (terminal nucleotidyltransferase 5C)
- TEP1 (telomerase associated protein 1)
- TET3 (tet methylcytosine dioxygenase 3)
- TIMM50 (translocase of inner mitochondrial membrane 50)
- TIPRL (TOR signaling pathway regulator)
- TLR5 (toll like receptor 5)
- TMEM120B (transmembrane protein 120B)
- TRIM16 (tripartite motif containing 16)
- TRIM25 (tripartite motif containing 25)
- TRIP10 (thyroid hormone receptor interactor 10)
- TRMT2B (tRNA methyltransferase 2B)
- URB2 (URB2 ribosome biogenesis homolog)
- VGF (VGF nerve growth factor inducible)
- WDR4 (WDR4 tRNA N7-guanosine methyltransferase non-catalytic subunit)
- XRCC2 (X-ray repair cross complementing 2)
- ZNF160 (zinc finger protein 160)
- ZNF286A (zinc finger protein 286A)
- ZNF606 (zinc finger protein 606)
- ZNF652 (zinc finger protein 652)
- ZNF721 (zinc finger protein 721)
- ZNF862 (zinc finger protein 862)
